# Doxycycline (monohydrate)_hTERT-HPNE

Organism: Homo sapiens
Source: Harmonizome dataset Tahoe Therapeutics Tahoe 100M Perturbation Atlas
Set type: drug perturbation
Association: gene-drug perturbation associations by differential expression of gene following drug perturbation
Measurement: gene expression by RNA-seq

Doxycycline (monohydrate) perturbation in hTERT-HPNE cell line (Tahoe Therapeutics)

Increased expression (100):
SOD2, SPAG9, NAMPT, FNDC3B, SMAD3, HIF1A, ACSL3, MYH9, ZNF292, ELL2, NUP58, KDM6A, PDE3A, MEIS1, RASA2, RNF145, SPTBN1, PTK2, ZC3HAV1, NCKAP1, PDE4D, GLS2, TFG, ITGB1, LAMC1,
ADGRB3, EPS8, LRRFIP2, ROBO1, NFKBIA, ATP2B1, USP12, EXT1, ATP13A3, PHIP, HNRNPA1, ANKRD11, USP3, PALM2AKAP2, SNX9, ARHGEF12, FAM13A, ZFAND3, PLPP3, TRIO, NFKB1, CRY1, LOXL2, KLF7, MAP4K4,
ANXA5, UBR5, AKT3, PPP2R2A, DSCAM, WAC, ADAM9, CCNL1, PTPRG, QKI, NUMB, USP9X, ERO1A, ARRDC3, ZMYM2, RICTOR, SLC4A7, NBAS, RUNX1, PDE8A, DDX5, RAPGEF2, XPO1, BCLAF1, AKAP13,
ESYT2, BIRC2, CD59, FCHSD2, PJA2, ELF2, RAB8B, ARL8B, WSB1, SFPQ, PID1, PSMD14, MAP3K2, MAP4K5, YWHAZ, RYBP, PTEN, ARID2, HUWE1, OTUD4, ZEB1, MGAT5, CDK17, TXNRD1, DCBLD2

Decreased expression (100):
VIM, HSPA5, GAPDH, HSP90B1, FN1, AKAP12, STC1, MMP1, HLA-B, TMSB10, ADAMTS6, MMAB, INHBA, FTL, HMGA2, TPT1, TGFBI, P4HB, COL1A1, LIMS1, SPARC, CALR, EIF1, ACTG1, ADM,
RPS6, B2M, COL6A1, PAPPA, HERC4, CANX, COL6A2, TPM4, ENO1, MMP12, RPS8, CAVIN1, COL1A2, LOX, EMP1, AHNAK, RPLP1, TTC3, SERPINE1, TM4SF1, PDIA3, PITPNC1, LMAN1, LGALS1, TFPI2,
HLA-A, MARCKS, GREM1, RPL37A, JARID2, RPL34, KCNMA1, TMEM165, TIMP1, S100A6, RPL35A, LRRFIP1, ERRFI1, HILPDA, RRBP1, RAI14, RACK1, REV3L, TMEM158, AFF3, SIPA1L3, HDLBP, ADAMTS12, RPL12, TMSB4X,
RPS19, RPS13, ABL2, HLA-E, GOLGB1, NCKAP5, FBN1, PABPC1, RPL31, TIMP2, CXCL8, S100A9, P4HA1, MAP1B, RPLP2, RPL23, ARHGAP22, ANXA2, SEC31A, NAV1, PTMA, BNIP3L, BTG1, CALM1, PLOD2
